Organism: Homo sapiens
Source: Enrichr library LINCS L1000 Chem Pert
Set type: genes differentially expressed after treatment with a drug or compound
Resource: https://clue.io/

Up-regulated or higher (161):
FN1, CALU, TJAP1, TAFAZZIN, ERLIN1, ZNF586, APOE, HAUS5, IGHM, CILP, AP1S1, TMEM97, INVS, CACNA1I, VWA7, ATP5F1D, IFI44L, CCND1, HSP90B1, RNF34, PRB1, ZNF443, C5, CEP68, IGF2R,
AKAP8L, FOXC2, WNT7A, CD93, ABR, TBC1D1, CDC14B, NEMP1, HFE, NOTCH1, ITPR1, AMZ2, COQ8A, ZWILCH, ALDH1L1, DSG2, OR10J1, CBFA2T2, PID1, CCDC91, PRDX6, RITA1, STIMATE, ATG4B, CPSF4,
AVEN, PTPN13, C11orf71, EP300, ENPP1, CLU, ATP5MJ, CNTN1, HBB, CLCNKB, ARHGEF6, PHGDH, UBE2C, DNAH17, SLC27A3, CNOT3, IL16, IQCH, HNF4G, ISYNA1, POLD4, VAMP4, SGSH, GPR107, CCL25,
LAP3, NPEPL1, ENTREP3, POLG2, ANK1, ADH5, REEP4, IGSF9B, MELK, PRCP, UBQLN2, DICER1, CDHR1, CASKIN2, ZNF329, ITGA2, DMP1, CENPC, ARHGAP12, ZFAND5, KIF5C, REG1CP, PTMA, AAK1, APOOL,
CLN3, AZGP1P1, GRIK1, CDK17, CCDC59, CYP2R1, AKAP9, HSPH1, CCDC25, CALM3, CLEC16A, BAP1, ENSA, PTK2B, BTD, FNDC4, CIB2, CNOT8, HADHA, TGFB2, PPCDC, TGM2, FNBP1, GOLGA2, KCNMA1,
LOXL1, AP2S1, AMT, CD44, LAMB4, UBE3B, RETREG2, NOX4, TSKU, AURKA, MSX1, TG, GYG2, GTF2E2, CUL9, DCTN5, AGK, EML3, EPOR, NRP2, NREP, JUN, MNAT1, WSB2, WASHC3,
GRM1, MIA2, APPBP2, TAF4, CAPN10, HOMER2, DGCR11, AKAP13, AASS, SUB1, BSPRY

Down-regulated or lower (106):
ACSBG1 ADAM22 AFM AKT3 ALDH5A1 ALG12 ATF4 ATP2B1 ATP5PD AURKA BAHCC1 BCAR3 BHLHE40 BHMT2 BIN1 BNIP3L CADM4 CAMK1G CARMIL1 CASP10 CCDC33 CCDC40 CCN2 CD164 CDK5RAP3
CDKN2D CENPM CHRNG COPB2 CPNE6 CSNK2A1 CSPG4 CTRB2 CYB5R2 DAXX DCAF6 DCAF8 DCLK2 DCP1A DCPS DDX3X DNAJC16 EGFR EPB41L2 EPHA3 EPS15L1 ERAP1 ERG ESRRG FBN1
FBXO38 FERMT2 FOXG1 GMFG GOLGA7 HESX1 HLA-DMA HPCAL4 IDH1 ILK IPO13 ITFG1 JMJD6 KIF14 LAMA2 LINC01565 LPGAT1 LSR MAPKAPK2 MBD3 NCK2 NOS3 NR1H2 NRAS NUP133
NUS1P3 POLR1HASP PSMG1 PTPRK RAC2 RECK RFX5 RUVBL1 SH3BP5 STAT5B UTP25 ZNF783 ZNF787 ZNF79 ZNF821 ZNF83 ZNF839 ZNF84 ZNF93 ZNHIT1 ZNHIT2 ZNHIT3 ZNHIT6 ZNRF4 ZP2
ZPBP ZRSR2 ZSCAN12 ZSCAN16 ZYX ZZEF1

Gene set: CPC006 PC3 6H-chemistry 2804-10.0
